Organism: Homo sapiens
Source: Harmonizome dataset Tahoe Therapeutics Tahoe 100M Perturbation Atlas
Set type: drug perturbation
Association: gene-drug perturbation associations by differential expression of gene following drug perturbation
Measurement: gene expression by RNA-seq

Increased expression (100):
- HSP90AA1 (heat shock protein 90 alpha family class A member 1)
- AKAP12 (A-kinase anchoring protein 12)
- HSP90AB1 (heat shock protein 90 alpha family class B member 1)
- TRIO (trio Rho guanine nucleotide exchange factor)
- DST (dystonin)
- SMYD3 (SET and MYND domain containing 3)
- CDH11 (cadherin 11)
- NPM1 (nucleophosmin 1)
- VIM (vimentin)
- NALF1 (NALCN channel auxiliary factor 1)
- COL5A2 (collagen type V alpha 2 chain)
- WSB1 (WD repeat and SOCS box containing 1)
- NAP1L1 (nucleosome assembly protein 1 like 1)
- NKD1 (NKD inhibitor of Wnt signaling pathway 1)
- UBR5 (ubiquitin protein ligase E3 component n-recognin 5)
- ZNF292 (zinc finger protein 292)
- FN1 (fibronectin 1)
- ASPH (aspartate beta-hydroxylase)
- TXNRD1 (thioredoxin reductase 1)
- VMP1 (vacuole membrane protein 1)
- USP34 (ubiquitin specific peptidase 34)
- TFG (trafficking from ER to golgi regulator)
- HNRNPA2B1 (heterogeneous nuclear ribonucleoprotein A2/B1)
- HSPA5 (heat shock protein family A (Hsp70) member 5)
- MYOF (myoferlin)
- MATR3 (matrin 3)
- NIPBL (NIPBL cohesin loading factor)
- PGK1 (phosphoglycerate kinase 1)
- LUC7L3 (LUC7 like 3 pre-mRNA splicing factor)
- PLEKHA5 (pleckstrin homology domain containing A5)
- KANSL1 (KAT8 regulatory NSL complex subunit 1)
- ARID4B (AT-rich interaction domain 4B)
- AHNAK (AHNAK nucleoprotein)
- RBM39 (RNA binding motif protein 39)
- MSN (moesin)
- HSP90B1 (heat shock protein 90 beta family member 1)
- KDM4C (lysine demethylase 4C)
- CCNL1 (cyclin L1)
- SBF2 (SET binding factor 2)
- DENND1A (DENN domain containing 1A)
- MSI2 (musashi RNA binding protein 2)
- NAV2 (neuron navigator 2)
- ITCH (itchy E3 ubiquitin protein ligase)
- SETD5 (SET domain containing 5)
- PICALM (phosphatidylinositol binding clathrin assembly protein)
- FAM13A (family with sequence similarity 13 member A)
- ELL2 (elongation factor for RNA polymerase II 2)
- PHF21A (PHD finger protein 21A)
- DLG1 (discs large MAGUK scaffold protein 1)
- JMJD1C (jumonji domain containing 1C)
- ZFAND3 (zinc finger AN1-type containing 3)
- PDE4D (phosphodiesterase 4D)
- WAC (WW domain containing adaptor with coiled-coil)
- PSD3 (pleckstrin and Sec7 domain containing 3)
- GPC6 (glypican 6)
- LIMCH1 (LIM and calponin homology domains 1)
- IGF1R (insulin like growth factor 1 receptor)
- RBM25 (RNA binding motif protein 25)
- MYCBP2 (MYC binding protein 2)
- DSCAM (DS cell adhesion molecule)
- ERRFI1 (ERBB receptor feedback inhibitor 1)
- NFAT5 (nuclear factor of activated T cells 5)
- ITGB1 (integrin subunit beta 1)
- ENO1 (enolase 1)
- PUM2 (pumilio RNA binding family member 2)
- PKM (pyruvate kinase M1/2)
- SPTBN1 (spectrin beta, non-erythrocytic 1)
- JARID2 (jumonji and AT-rich interaction domain containing 2)
- KMT2C (lysine methyltransferase 2C)
- USP3 (ubiquitin specific peptidase 3)
- CTNNA1 (catenin alpha 1)
- RTN4 (reticulon 4)
- WWTR1 (WW domain containing transcription regulator 1)
- RERE (arginine-glutamic acid dipeptide repeats)
- RUNX1 (RUNX family transcription factor 1)
- EEF2 (eukaryotic translation elongation factor 2)
- SPAG9 (sperm associated antigen 9)
- CDC27 (cell division cycle 27)
- ANKIB1 (ankyrin repeat and IBR domain containing 1)
- SRPK2 (SRSF protein kinase 2)
- YWHAZ (tyrosine 3-monooxygenase/tryptophan 5-monooxygenase activation protein zeta)
- RALGAPA2 (Ral GTPase activating protein catalytic subunit alpha 2)
- PTGES3 (prostaglandin E synthase 3)
- VCL (vinculin)
- VPS13B (vacuolar protein sorting 13 homolog B)
- RASSF8 (Ras association domain family member 8)
- ASAP1 (ArfGAP with SH3 domain, ankyrin repeat and PH domain 1)
- FMNL2 (formin like 2)
- RAB6A (RAB6A, member RAS oncogene family)
- GOLGA4 (golgin A4)
- COPA (coat protein complex I subunit alpha)
- PABPC1 (poly(A) binding protein cytoplasmic 1)
- KMT2E (lysine methyltransferase 2E (inactive))
- PALM2AKAP2 (PALM2 and AKAP2 fusion)
- NAMPT (nicotinamide phosphoribosyltransferase)
- HUWE1 (HECT, UBA and WWE domain containing E3 ubiquitin protein ligase 1)
- POTEF (POTE ankyrin domain family member F)
- NF1 (neurofibromin 1)
- TANC2 (tetratricopeptide repeat, ankyrin repeat and coiled-coil containing 2)
- ZCCHC7 (zinc finger CCHC-type containing 7)

Decreased expression (100):
- GAPDH (glyceraldehyde-3-phosphate dehydrogenase)
- MYO1E (myosin IE)
- CD55 (CD55 molecule (Cromer blood group))
- HMGA2 (high mobility group AT-hook 2)
- FLNB (filamin B)
- AGAP1 (ArfGAP with GTPase domain, ankyrin repeat and PH domain 1)
- ZBTB20 (zinc finger and BTB domain containing 20)
- SLTM (SAFB like transcription modulator)
- LAMA4 (laminin subunit alpha 4)
- LMO7 (LIM domain 7)
- IMMP2L (inner mitochondrial membrane peptidase subunit 2)
- LAMB3 (laminin subunit beta 3)
- LAMC2 (laminin subunit gamma 2)
- SAMD4A (sterile alpha motif domain containing 4A)
- GPRC5A (G protein-coupled receptor class C group 5 member A)
- PLCB1 (phospholipase C beta 1)
- CDK13 (cyclin dependent kinase 13)
- ARHGAP26 (Rho GTPase activating protein 26)
- EFNA5 (ephrin A5)
- FHIT (fragile histidine triad diadenosine triphosphatase)
- CHD9 (chromodomain helicase DNA binding protein 9)
- HDAC9 (histone deacetylase 9)
- COL5A1 (collagen type V alpha 1 chain)
- RPS8 (ribosomal protein S8)
- EGR1 (early growth response 1)
- RPL12 (ribosomal protein L12)
- PRKCA (protein kinase C alpha)
- NDRG1 (N-myc downstream regulated 1)
- TMSB10 (thymosin beta 10)
- PDLIM5 (PDZ and LIM domain 5)
- DCBLD2 (discoidin, CUB and LCCL domain containing 2)
- EGFR (epidermal growth factor receptor)
- SERPINE1 (serpin family E member 1)
- DOCK5 (dedicator of cytokinesis 5)
- PARD3 (par-3 family cell polarity regulator)
- SEC31A (SEC31 homolog A, COPII component)
- YAP1 (Yes1 associated transcriptional regulator)
- TPT1 (tumor protein, translationally-controlled 1)
- OSMR (oncostatin M receptor)
- AKAP9 (A-kinase anchoring protein 9)
- ITGA3 (integrin subunit alpha 3)
- TTC3 (tetratricopeptide repeat domain 3)
- PTGES2 (prostaglandin E synthase 2)
- SND1 (staphylococcal nuclease and tudor domain containing 1)
- AREG (amphiregulin)
- PTMA (prothymosin alpha)
- PRELID2 (PRELI domain containing 2)
- LDHA (lactate dehydrogenase A)
- SMURF1 (SMAD specific E3 ubiquitin protein ligase 1)
- TM9SF3 (transmembrane 9 superfamily member 3)
- EPS8 (EGFR pathway substrate 8, signaling adaptor)
- ANXA2 (annexin A2)
- RPL34 (ribosomal protein L34)
- ZSWIM6 (zinc finger SWIM-type containing 6)
- MAML3 (mastermind like transcriptional coactivator 3)
- RPL37A (ribosomal protein L37a)
- RPL15 (ribosomal protein L15)
- SLK (STE20 like kinase)
- IGFBP5 (insulin like growth factor binding protein 5)
- RPS19 (ribosomal protein S19)
- S100A10 (S100 calcium binding protein A10)
- HNRNPC (heterogeneous nuclear ribonucleoprotein C)
- BIRC6 (baculoviral IAP repeat containing 6)
- OXR1 (oxidation resistance 1)
- ERC2 (ELKS/RAB6-interacting/CAST family member 2)
- EIF3A (eukaryotic translation initiation factor 3 subunit A)
- ZMYM2 (zinc finger MYM-type containing 2)
- CDH13 (cadherin 13)
- ITPR1 (inositol 1,4,5-trisphosphate receptor type 1)
- OLA1 (Obg like ATPase 1)
- RPS4X (ribosomal protein S4 X-linked)
- TJP1 (tight junction protein 1)
- RPL31 (ribosomal protein L31)
- LRP12 (LDL receptor related protein 12)
- AKAP13 (A-kinase anchoring protein 13)
- FNDC3B (fibronectin type III domain containing 3B)
- SRRM2 (serine/arginine repetitive matrix 2)
- BACE2 (beta-secretase 2)
- IGFBP3 (insulin like growth factor binding protein 3)
- GIGYF2 (GRB10 interacting GYF protein 2)
- NFIA (nuclear factor I A)
- EHBP1 (EH domain binding protein 1)
- AFDN (afadin, adherens junction formation factor)
- NPEPPS (aminopeptidase puromycin sensitive)
- ERO1A (endoplasmic reticulum oxidoreductase 1 alpha)
- LARGE1 (LARGE xylosyl- and glucuronyltransferase 1)
- GBE1 (1,4-alpha-glucan branching enzyme 1)
- VEGFA (vascular endothelial growth factor A)
- FNIP1 (folliculin interacting protein 1)
- RPS6KA3 (ribosomal protein S6 kinase A3)
- ASCC3 (activating signal cointegrator 1 complex subunit 3)
- TPM4 (tropomyosin 4)
- CD44 (CD44 molecule (IN blood group))
- SLC38A2 (solute carrier family 38 member 2)
- GMDS (GDP-mannose 4,6-dehydratase)
- MACF1 (microtubule actin crosslinking factor 1)
- PTPN12 (protein tyrosine phosphatase non-receptor type 12)
- RPL37 (ribosomal protein L37)
- OGA (O-GlcNAcase)
- TNRC6B (trinucleotide repeat containing adaptor 6B)

Gene set: Glasdegib_NCI-H596
Glasdegib perturbation in NCI-H596 cell line (Tahoe Therapeutics)
